Organism: Homo sapiens
Source: Enrichr library LINCS L1000 Chem Pert
Set type: genes differentially expressed after treatment with a drug or compound
Resource: https://clue.io/

Up-regulated or higher (90):
- ABCC3 (ATP binding cassette subfamily C member 3)
- ABHD5 (abhydrolase domain containing 5, lysophosphatidic acid acyltransferase)
- ABI2 (abl interactor 2)
- ACOX1 (acyl-CoA oxidase 1)
- ADCK2 (aarF domain containing kinase 2)
- AKT1 (AKT serine/threonine kinase 1)
- ALDH9A1 (aldehyde dehydrogenase 9 family member A1)
- ALDOA (aldolase, fructose-bisphosphate A)
- ALMS1 (ALMS1 centrosome and basal body associated protein)
- AOX1 (aldehyde oxidase 1)
- APIP (APAF1 interacting protein)
- APLNR (apelin receptor)
- APMAP (adipocyte plasma membrane associated protein)
- APOF (apolipoprotein F)
- APOOL (apolipoprotein O like)
- ARID1A (AT-rich interaction domain 1A)
- ARL4C (ARF like GTPase 4C)
- ASPH (aspartate beta-hydroxylase)
- ATAD2 (ATPase family AAA domain containing 2)
- ATF7IP (activating transcription factor 7 interacting protein)
- ATP13A1 (ATPase 13A1)
- ATP6V1C1 (ATPase H+ transporting V1 subunit C1)
- ATP8B2 (ATPase phospholipid transporting 8B2)
- BBIP1 (BBSome interacting protein 1)
- BBLN (bublin coiled coil protein)
- BDH2 (3-hydroxybutyrate dehydrogenase 2)
- BIN3 (bridging integrator 3)
- CAPN9 (calpain 9)
- CCDC91 (coiled-coil domain containing 91)
- CCHCR1 (coiled-coil alpha-helical rod protein 1)
- CCNC (cyclin C)
- CD7 (CD7 molecule)
- CDC14B (cell division cycle 14B)
- CDK16 (cyclin dependent kinase 16)
- CDKN2D (cyclin dependent kinase inhibitor 2D)
- CHML (CHM like Rab escort protein)
- CLEC1B (C-type lectin domain family 1 member B)
- CNOT8 (CCR4-NOT transcription complex subunit 8)
- COL18A1 (collagen type XVIII alpha 1 chain)
- CREB1 (cAMP responsive element binding protein 1)
- CTBP2 (C-terminal binding protein 2)
- DDB2 (damage specific DNA binding protein 2)
- DDX54 (DEAD-box helicase 54)
- DKFZP434A062 (uncharacterized LOC26102)
- DLC1 (DLC1 Rho GTPase activating protein)
- EDEM3 (ER degradation enhancing alpha-mannosidase like protein 3)
- ELOVL6 (ELOVL fatty acid elongase 6)
- ERG28 (ergosterol biosynthesis 28 homolog)
- FASTKD1 (FASTK mitochondrial RNA regulator 1)
- FGA (fibrinogen alpha chain)
- FLT1 (fms related receptor tyrosine kinase 1)
- GABRA6 (gamma-aminobutyric acid type A receptor subunit alpha6)
- GAD2 (glutamate decarboxylase 2)
- GJB5 (gap junction protein beta 5)
- HADHA (hydroxyacyl-CoA dehydrogenase trifunctional multienzyme complex subunit alpha)
- HEMK1 (HemK methyltransferase 1, mitochondrial release factors N(5)-glutamine)
- HLA-DRA (major histocompatibility complex, class II, DR alpha)
- HOXB8 (homeobox B8)
- ID4 (inhibitor of DNA binding 4)
- IFI44L (interferon induced protein 44 like)
- IGFBP1 (insulin like growth factor binding protein 1)
- INPP5B (inositol polyphosphate-5-phosphatase B)
- IPO7 (importin 7)
- IQCH (IQ motif containing H)
- ITGA8 (integrin subunit alpha 8)
- KIR3DL1 (killer cell immunoglobulin like receptor, three Ig domains and long cytoplasmic tail 1)
- LOC220594
- MFNG (MFNG O-fucosylpeptide 3-beta-N-acetylglucosaminyltransferase)
- NAV2 (neuron navigator 2)
- NFIB (nuclear factor I B)
- NUCB2 (nucleobindin 2)
- OLFML2B (olfactomedin like 2B)
- P2RY2 (purinergic receptor P2Y2)
- P4HA2 (prolyl 4-hydroxylase subunit alpha 2)
- PPID (peptidylprolyl isomerase D)
- PPP4C (protein phosphatase 4 catalytic subunit)
- PTPN13 (protein tyrosine phosphatase non-receptor type 13)
- RASA1 (RAS p21 protein activator 1)
- RETREG2 (reticulophagy regulator family member 2)
- RFC5 (replication factor C subunit 5)
- SKP1 (S-phase kinase associated protein 1)
- TAX1BP1 (Tax1 binding protein 1)
- TM9SF1 (transmembrane 9 superfamily member 1)
- WWC2 (WW and C2 domain containing 2)
- ZFAND5 (zinc finger AN1-type containing 5)
- ZSCAN18 (zinc finger and SCAN domain containing 18)
- ZSCAN2 (zinc finger and SCAN domain containing 2)
- ZSCAN5A (zinc finger and SCAN domain containing 5A)
- ZSWIM1 (zinc finger SWIM-type containing 1)
- ZWINT (ZW10 interacting kinetochore protein)

Down-regulated or lower (22):
RFX5, FMO2, CDV3, FEZ2, EFHD1, CHIC2, PTPRK, GABRB3, UBE3C, SMNDC1, FKBP4, GET1, ADH5, PWP1, PLA2G2E, CFAP68, SH3BP5, KIAA0485, GAA, DYNLT1, BAHCC1, ASAH1

Gene set: CPC006 HEC108 6H-BRD-K53903639-80.0
